Organism: Homo sapiens
Source: Enrichr library LINCS L1000 Chem Pert
Set type: genes differentially expressed after treatment with a drug or compound
Resource: https://clue.io/

Up-regulated or higher (25):
CACYBP, CPNE6, ARID5B, AAK1, IL22RA1, DLGAP1, CBFA2T2, CLPX, ADH5, CA12, BATF, CR2, DSG2, ABL1, DLGAP4, ASMT, GMNN, BMP10, CFAP45, C1orf35, NAXD, NOTCH1, ARHGAP28, DPF2, EP400

Down-regulated or lower (13):
ASF1A, ATP5MJ, ASB1, ITGB5, SYNRG, OXCT1, RPN1, DAXX, MYL9, GPATCH3, CDKL5, HROB, CD84

Gene list: CPC006 HT29 6H-BRD-K60219430-10.0
